Pentolinium
Homo sapiens, Enrichr library LINCS L1000 Chem Pert Consensus Sigs

Set type: genes differentially expressed after treatment with a drug or compound
Resource: https://maayanlab.cloud/sigcom-lincs/#/Download

Up-regulated or higher (249):
ACKR3, ACTB, ACTG2, ADD3, AGR2, ALDH1A2, ANXA2, ANXA3, AOC1, ATP1A2, BCAM, BCAS2, BDH2, CAMP, CBX1, CCNB1IP1, CD55, CDH17, CDHR1, CDKN1B, CEACAM7, CFD, CLCA1, CLCA4, CLDN3,
CLIC3, CLIC4, CNN2, COL11A1, COL9A2, COMP, COPS2, COTL1, CREM, CRK, CXCL8, CYP39A1, CYP4B1, DCHS1, DCT, DDAH2, DEFA5, DEFA6, DFFA, DMD, DNAJA3, DUOX2, DYNLT1, E2F2, EFEMP1,
EFHD2, EIF2S3, EIF5A, ELOVL5, EPHA3, EPHB2, EPHB3, EPS8L3, EYA2, EZR, FABP4, FABP5, FAM162A, FBN1, FCGBP, FGFR3, FNBP1L, FOXF1, FPGS, FUCA1, GCH1, GJA1, GLO1, GLT8D2, GMDS,
GNA13, GPA33, GPC4, GPR161, GREM1, GSTZ1, HBB, HBD, HBZ, HDAC1, HK2, HMG20B, HMGCS2, HMGN1, HMGN2, HMGN4, HOXD1, HOXD3, HPRT1, HSD11B2, IARS2, ID3, IFI6, IFRD2, IFT57,
INHBB, ISL1, ITGB3, ITIH5, JCHAIN, KANK1, KCNJ2, KCNQ1, KLF4, KLK6, KLRB1, KRT20, L1CAM, LAMA4, LCN2, LEF1, LEFTY1, LGALS4, LRP4, LTBP1, LXN, LYZ, MAB21L2, MAGEA3, MAGEA6,
MAMLD1, MAPT, MARCKS, MARCKSL1, MATN2, MDK, MED28, MEP1A, METRN, MGP, MMD, MMP12, MMP3, MSRB2, MUC2, NAT1, NEBL, NLRP2, NPDC1, NR2F2, NR4A1, NR4A2, NR4A3, NSA2, NUDT4,
NUP54, NXT1, OGN, OLFM4, ORC1, PAICS, PCGF2, PDE4B, PDGFD, PDLIM4, PDZRN3, PEG10, PEX11A, PF4, PIGR, PIP4K2B, PIR, PKIA, PKM, PLA2G2A, PLAT, PLBD1, PLIN2, PLPP3, PMEL,
POSTN, PPBP, PRDX2, PRKAR2B, PRKD3, PRPF4, PRSS23, PTCH1, PTGDS, PTGER4, RARRES1, RBM3, RECK, REG1A, REG1B, REG3A, RGCC, RHOBTB3, RNASET2, RSBN1, RSL1D1, RTN2, S100A12, S100P, SCD5,
SCUBE2, SDCBP, SELENBP1, SEMA3A, SGK1, SLC12A2, SLC14A1, SLC26A3, SLC26A4, SLC35F2, SLC37A1, SLC4A1, SLC4A4, SLC5A6, SLCO1B3, SORD, SPINK4, SPRY2, SRD5A1, SRGN, SST, SUV39H1, TESK1, TFAP2C, TFF1,
TFRC, TMEM47, TMEM50B, TMSB15A, TMT1A, TOB1, TOMM34, TRMT5, TSPAN13, TSPAN4, TUBB2A, TUBB2B, TYRP1, UBE2G2, UCP2, UNC13B, VIL1, VPS28, WIPF1, WSB1, YME1L1, ZBTB18, ZNF586, ZNF91

Down-regulated or lower (248):
A2M, ABCG1, ABHD6, ACAT1, ACSL1, ACSL4, ACTA1, AEBP1, AHNAK2, AKAP7, AKR1B10, AKR1C1, AKR1C2, AKR1C3, ALDH1A1, ALDH3A1, ALOX5AP, AMIGO2, ANKRD10, APOC1, APOD, AQP3, ARG2, ARHGAP29, ARHGEF3,
ASPH, ATP2B2, AXL, BGN, BTG1, C1QA, C1QB, C1RL, C1S, C2, C3, CAMKK2, CAMSAP2, CANT1, CASP10, CD52, CDC25B, CDCP1, CES1, CHD1L, CHGB, CLDN10, COLEC11, COQ8A, COXFA4L2,
CP, CPB1, CPE, CREB3L2, CRYAB, CTSZ, CXCL14, CYB5A, CYP24A1, DAPK1, DEFB1, DENND1B, DEPP1, DLK1, DMXL2, DNAJC12, DNM3, DPY19L1, DRAM1, DSP, EFNA1, EHD3, EIF4E2, ETV1, ETV5,
EXT1, F13A1, FAM110B, FAM3C, FBN2, FGB, FGF9, FGG, FGL1, FNDC3B, FOLR2, FST, FYB1, GALNT11, GIMAP5, GLS2, GNA11, GNA14, GNAS, GOT1, GP1BB, GRB14, GRIA2, GSAP, GTF3A,
GUCY1A1, HABP2, HAMP, HEATR1, HECTD4, HEY1, HLA-DQA1, HOMER1, HOMER3, HOXC6, HPGD, HS3ST1, IGF2R, IL17RB, IL1RAP, IL32, IL6R, INSR, INTS6, IPO13, IQSEC1, IRF6, ITCH, ITGAM, JAG1,
KAZN, KCNS3, KLHL41, KMO, KMT2B, KRT14, KRT16, KRT17, KRT5, KRT6A, KRT6B, LAMA2, LAMP5, LMCD1, LPIN1, MAOB, MAP3K5, MCOLN1, MED13, MKNK1, MMP7, MOXD1, MRPL19, MRPS16, MS4A4A,
MTCL1, MXRA7, MYL2, NCAM1, NFASC, NFAT5, NFATC3, NNMT, NPTX2, NR0B1, NR3C1, NRIP1, NUPR1, OAS2, PDE4DIP, PDLIM2, PEG3, PERP, PKP1, PLCB1, PLTP, POLR2I, PPFIBP1, PPL, PPP1R13B,
PRELP, PRKCB, PRKCQ, PRUNE2, PSMB8, PSME4, PSPC1, PSTPIP2, PTN, PYROXD1, RAB40B, RAF1, RAMP1, RAPGEF5, RBM26, RBMS1, RETREG3, RMND5A, RYR1, S100A2, SAT1, SCAF4, SCG5, SEC24C, SEC24D,
SERPING1, SETD5, SFN, SFTPA2, SFTPB, SHB, SIRPA, SIRT3, SLC47A1, SLCO2B1, SLN, SLPI, SMAD1, SNX7, SPART, SPEN, SPINK2, SPRR1B, SPRR3, ST7, STK32B, SYNE1, SYT1, TACSTD2, TBCD,
TCAP, TCF4, TDO2, TGFA, THBS2, TIMP3, TMEM45A, TNFAIP6, TNFRSF1A, TNNC1, TNNI2, TNS1, TPM2, TSPAN7, UBE3C, UGT2B4, VNN1, VPS4B, VSIG4, WASHC4, ZDHHC11, ZMYM2, ZNF512B
